GALM
Homo sapiens, Harmonizome dataset CM4AI KOLF21J CRISPRi Gene Perturbation Atlas

galactose mutarotase (aldose 1-epimerase). This gene encodes an enzyme that catalyzes the epimerization of hexose sugars such as glucose and galactose. The encoded protein is expressed in the cytoplasm and has a preference for galactose. The encoded protein may be required for normal galactose metabolism by maintaining the equilibrium of alpha and beta anomers of galactose.[provided by RefSeq, Mar 2009] (NCBI Entrez Gene Database, 130589)

Set type: gene perturbation
Association: gene-gene perturbation associations by differential expression of gene A following perturbation of gene B
Measurement: gene expression by RNA-seq

Increased expression (244):
CPHXL, SRL, C8orf48, GBA3, OTOF, RBM24, SLC31A2, CCNB3, SPINK14, HES3, S100G, RPA4, CCL25, TMPRSS7, GAD1, NPNT, MAP3K6, MS4A4E, ACSS1, ARSI, CIMAP1B, HFE, SLC22A13, RPL3L, FAM151A,
HELZ2, TMIE, RASL10A, PTGDR2, SRMS, SLC6A3, TLE6, PCDHA7, HLF, PCDHA3, COX7A1, ELAVL4, OR2A25, ZNF98, SLC22A16, ADGRE3, IZUMO3, MUC5B, PAX8, PTH2, BMP8B, FAM90A1, MSC, XCL1, NFAM1,
SLC30A4, APLN, SLC25A45, UMOD, CYP2E1, TNFRSF6B, FGL1, MUC1, ZNF662, PKP1, TM4SF1, DDN, RRAD, MFAP5, MAG, DRC5, CCDC198, RAB6D, CFAP65, NECTIN4, CD300LF, PNLIPRP2, SPMIP11, MGAM, DUSP8,
TAF9B, TBXT, CCDC187, CATSPERZ, ADAMTSL4-AS2, H2BK1, C17orf113, LOC124903372, H2BC12L, EZHIP, MUCL3, MEIOC, SPMIP10, CFAP107, PDC, C1QTNF9B, KLRF1, SLC45A2, AWAT1, TLR7, ZAR1L, CYP3A4, C10orf67, ULBP3, LDHAL6B,
FCER2, SEMA3G, CREB3L3, CCR3, IFIT1B, MYL10, MAGIX, TBX10, GATA1, GATA3, GATA4, SLC22A8, VCX3A, TACR2, LIX1, SH2D4B, TSKS, RGS8, ZBED6, TRPM5, TRPM8, RHAG, GLT6D1, CTRB1, CCNO,
ANXA1, DCST1, MAGEC3, LOXL4, SLC25A34, KIF19, CYTH4, CLNK, TAS2R43, POTEJ, IGLL1, EBLN1, KLHL1, ADORA3, BAHCC1, CCDC27, NPBWR1, GOLGA6B, SLC6A13, VWA7, FBXO47, AMER2, TAF7L, PRR15L, KRT15,
PCDHGB4, DLX3, CNTF, RETN, SPDEF, SHD, GPRC6A, OXT, C10orf105, ZPBP, TTLL8, CRH, CD69, MROH2B, PCDH8, RFPL2, TNFRSF4, HAS1, GCKR, ADGB, FOXS1, ITGAM, UNC45B, MEIS1, OVCH2,
BHMT2, GPT, MICA, SMCO1, OPTC, PRSS22, LGALS2, PPWD1, WDR25, ARHGEF38, LINC02560, ARID5A, LSM6, LRCH4, PCDH10, BCAS3, CHODL, PCBP2, RANGRF, LRRC28, GNS, CCDC38, CD101, PDE10A, FOXL2NB,
BCL9, TRIB1, SIRT3, CYP2A13, C1orf115, ANKRD6, NOVA2, G0S2, ZC2HC1C, CASC3, ACO2, THAP11, TRMT112, C19orf84, PSME3IP1, SYT14, SLC25A39, WDR44, PDZD11, CCNP, TTLL6, CADM2, FNDC10, TNFSF11, TRMT10A,
IGIP, ERICH1, B2M, TEF, RABEP2, PLA2R1, REEP6, SSC4D, MX2, PDE4A, GRID2, CDK17, EIF4B, MDH1, ID1, SFXN2, CYC1, TST, HBEGF

Decreased expression (110):
ABCA2, QRICH2, CCDC81, NOS3, PEX12, PRSS27, CYGB, NGEF, ASB4, NXPH3, SLC51B, PIK3R6, PSORS1C2, DDX53, LTC4S, HSH2D, KLHL35, NOXO1, TMEM151A, ARSD, ARHGEF15, CA4, F2, FAM43B, ESR1,
ITIH4, CCDC154, SMIM41, AJM1, PROK2, CRYBA4, VSTM1, DHRS11, TPTE2, PRRT1B, SERINC4, ATP10B, INSYN2B, CDC42EP5, KAT2B, H2BC17, EGFL8, SLC68A1, ZNF691, SEMA6A, ZNF17, SPATA32, TECTA, KCNJ10, CTNNB1,
DRAM2, PHYHIP, BTBD18, AGBL1, NOTCH4, CD276, TCTN2, FAT2, OAF, SDS, H4C13, AVEN, MAML3, NXPH1, ZNF219, CEP70, MRPS15, CCDC144A, ZNF419, OTX1, AMOT, B9D2, SLC36A2, PRXL2B, SEL1L3,
TKFC, H2AC4, PRKAR2B, WNT5B, NUTM2E, C19orf53, IFNGR1, DDX18, PLCG2, KLHL18, MFAP3L, LRP2, ALOX12, PRRG4, HLA-DRB1, BBS10, TPRG1L, ZRANB3, MAU2, GPAT4, DRC3, C1orf210, TMCC2, ATOX1, MDN1,
NPFFR2, SIPA1L2, TRIM14, SLC25A1, STAC, VCL, DXO, CREBBP, SMURF1, CNNM1
